Organism: Rattus norvegicus
Source: Enrichr library DrugMatrix
Set type: genes differentially expressed in rat or human cells and tissues after a compound
Resource: https://ntp.niehs.nih.gov/drugmatrix/

Up-regulated or higher (290):
Abcb11, Abhd2, Abhd8, Abi1, Acaa1b, Acaa2, Acadl, Acadm, Acads, Acadvl, Acox2, Acsl4, Acss2, Adamtsl4, Adtrp, Ahcy, Ak2, Akap17a, Akr1c14, Alcam, Amfr, Aox1, Apcs, Apoa1, Apoa2,
Apoa5, Apoe, Arg1, Arl2bp, Arl8b, As3mt, Asgr1, Asgr2, Asic3, Aspg, Tat, Atp1b1, Atp2b1, Atp5f1a, Atp6v0b, Azgp1, Bach1, Bnip3l, C3, C5h1orf50, C5l1, Cbs, Ccdc86, Cd63, Cdc50a,
Cdo1, Cdv3l1, Ceacam9, Cfap20, Chpt1, Cisd1, Cldn3, Clta, Cops4, Cp, Cpn1, Cpt1a, Cpt2, Crat, Csad, Ctsf, Ctsl, Cxcl1, Cyp2c6, Cyp2e1, Cyp3a23-3a1, Cyp51, Cyp7a1, Decr1, Dgat2,
Uox, Dohh, Dsp, Dus1l, Dyrk2, Ece1, Echdc2, Eef1b2, Eef2, Ei24, Eif4a1, Emc3, Enc1, Enpp2, Entpd4, Etf1, Etfb, Exosc5, F10, F5, Fam98a, Fbxo9, Fcgrt, Fetub, Fkbp5,
Fmo1, Fmo3, Fmo5, Ftcd, Fth1, Furin, Fyttd1, Gabarap, Galnt2, Gc, Gck, Ghdc, Glod5, Glul, Glyatl2, Gpat4, Gstt3, Guk1, H1f0, Hacl1, Hadh, Hadhb, Herpud1, Hexa, Hp,
Hrg, Hsd17b2, HSD3B, Hsd3b7, Hspa8, Ibsp, Il6r, Inhbe, Isca2, Itih3, Itih4, Ivns1abp, Jagn1, Katnbl1, Kcna2, Klf9, Klkb1, Lamp1, Lcat, Ldhal1, LOC679725, Ltap1, Map2k5, Marchf6, Mat1a,
Mfsd2a, Mgat3, Minpp1, Mlycd, Mrpl43, Mrps31, Mrps35, Mrps5, Mtarc1, Mtss1, Napa, Naxd, Ndufa3, Nedd4l, Nifk, Nit1, Nlgn2, Nob1, Nop53, Nop9, Nploc4, Nr1i2, Nrbp2, Nudt4, Os9,
Pabir1, Pah, Pccb, Pecr, Pex13, Pfkfb1, Pgap6, Pgcka1, Phb2, Pigr, Pigu, Pitpnb, Pkdcc, Pkp2, Plbd1, Plbd2, Plcg1, Plpbp, Plpp2, Plpp3, Pmpca, Pnpla2, Pold4, Polg2, Polr1b,
Pon1, Pon2, Popdc2, Ppcs, Ppp1r3c, Prmt2ip, Psma6, Psmd3, Psmd4, Pts, Pttg1ip, Pxmp4, Rab17, Rab29, Rab5if, Rad23b, Raly, Rbm18, Rcl1, Rdh16, Retreg1, Retsat, RGD1563521, Rnase4, Rnd2,
Rnf130, Rpl10, Rpl23, Rpl6, Rps3a, Rps8, Rpsa, Rrbp1, Rrp7a, Rtcb, Sar1b, Scarb1, Sds, Sephs2, Serpina11, Serpina3c, Serpina3n, Serpind1, Serping1, Serpini2, Shmt2, Slc25a33, Slc2a9, Slc37a4, Slc6a13,
Snrnp25, Snx5, Son, Sparc, Stap2, Stard10, Stat3, Sts, Stt3b, Sult2a1, Tars2, Tln2, Tmed9, Tmem14c, Tns1, Tp53i13, Tprg1l, Tpt1, Tsku, Tst, Ttn, Uba2, Ube2b, Ube2g2, UGT1A6,
Upb1, Use1, Usp2, Vamp4, Vdac3, Vmp1, Vps51, Wbp1l, Wdr12, Xylb, Yars1, Zbtb7a, Zc3h15-ps3, Zfand6, Zfp354a

Down-regulated or lower (310):
Tyrobp Akr1a1 Manf Mrpl28 Tmed2 Fkbp11 Smad5 Pgk1 Amacr Sert1 Ddc Hsd17b6 Cyp2f4 Slc19a2 Sdc2 Gdi2 Fcna Tcp1 Psmb9 Psmb7 Rps19 Tacr1 Havcr1 Ebpl Echdc1
Sult1e1 Canx Adra2b Atp5mc2 Oaf Gmfg Mrpl16 Ube2l6 Cisd3 Znrf1 Gls2 Enpep C9 Ccdc126 Gucy1b2 Prdx4 Pgrmc1 Hnrnpm Tmed10 Nrep Prdx1 Mrpl17 Rab38 Lman1 Atp5mc1
Gnmt Rps20 Rpl32 Ces1c Nsdhl Dctpp1 RT1-Da C1qa Tbca Ndufb8 Cyp3a18 Gldc Pdia4 Khk Srd5a1 St3gal6 Cept1 Carhsp1 Ugt2b15 Mgmt Pdcd6ip Tmem97 LOC100910973 Cth Tuba1b
Tent2 Slc39a4 Abcb6 Bcap31 Gclm Mbl1 Mdh2 Spcs3 Acsl1 Acsl3 Mal2 Gda Vkorc1 Osgin1 Slc2a2 Prodh2 Cyp2c22 Cxcl12 Arf4 Mrps16 RGD1561181 Slc25a30 Nedd8 Cd302 Slc22a18
Nfe2l2 Serbp1 Rcbtb2 Rps10 Eci3 Atp5pb Ccl6 Tram1 Tmem254 Ang Gbe1 Dhtkd1 SULT1C1 Ldhd Cyp1a2 LOC685548 Wfdc2 Luc7l2 Zfp36l1 Atp5f1c Hprt1 Smpd1 G6pc1 Crem Calm2
Alad Taldo1 Otc Mrpl52 Pklr Sod1 Tspan12 Rpl35a Uqcc2 Cyp2c11 Nipsnap1 LOC120101643 Mtarc2 C13h1orf115 Cd74 Tmem223 Arhgef19 S100a4 Eif2s1 Stmn1 Gstm1 Gsta3 Atp5mc3 Esd Tmem50a Slc34a2
Kdelr2 Hmgn1 Agxt2 Nfib Stag1 Plg Arap1 Ltbp4 Hao2 Pcca Gsta2 Phlda3 Wdr18 Cycs Orm1 Sec22b Ethe1 Sec11a Cops9 Ssr3 Pck1 Zfyve21 Maob Pmvk LOC100125365
S100a16 Rpl10a Bkgd Sdhb Psma4 Rbp1 Ttc13 Serpina10 Nqo1 Cdh1 Ephx2 Rack1 Haao Grhpr Cxcl9 Cyp2a2 Tubb4b Mtch2 Tmed7 Dnase1l3 Dnajc15 Nedd4 Depp1 Ctsc P4hb
Acad8 Aadac Txn1 Rarres2 Spp2 Cib2 Cox5a Gjb1 Rfc1 C4bpa Pnp Nit2 Akr7a3 Bzw1 Gk Pnrc1 RGD1565889 Naxe Fem1b Selenof Adh1c Ugdh Fkbp1a Cmbl Comt
Psma5 Cyb5a Hspe1 Nipsnap3a Fads1 Ca3 Dusp2 Scp2 Hmga2 Cavin3 Bckdhb Ephx1 Tmem176a Dstn Gch1 Insig2 Tmem205 Aif1 Fgf9 Sigmar1 Slc22a7 Plac8 Csrp1 Kank1 Pgam1
Rnls Abca8a Slc40a1 Mgst1 Akap4 Slc10a1 C18h18orf32 Pyroxd2 Dusp11 Psma1 Atosa Cmc1 Nr1h4 Cpb2 Baat Rab11a Rdh11 Myh9 Pfdn1 Gclc Me1 Rpl39 Gstp1 Mrpl32 Enpp3
Rps17 Tcea3 Pgap2 Sod2 Gchfr Fh Abcc6 Adora3 Erp29 Ndufa5 Babam2 Fasn Psmb3 Icam1 Atp5po Sub1 Ppa1 Dpys Inmt Akr1d1 Mgat4b Stac3 Kynu Rps15 Psmb4
Flna Gnpnat1 Mcee Acly Snx3 Ldha Mpc1 Mif Tmem218

Gene list: Pergolide-1.1 mg/kg in CMC-Rat-Liver-1d
